Organism: Homo sapiens
Source: Harmonizome dataset NIBR DRUG-seq U2OS MoA Box Gene Expression Profiles
Set type: drug perturbation
Association: gene-drug perturbation associations by differential expression of gene following drug perturbation
Measurement: gene expression by RNA-seq

Decreased expression (1):
TRMT61A

Gene list: BE-74-SX40_0.01uM
Dose=0.01uM, 2-(4-Piperidinopropoxyphenyl)-7-methylimidazo[1,2-a]pyridine, HRH3 antagonist targeting HRH3 (Novartis, 10291489)
Link: https://pubchem.ncbi.nlm.nih.gov/compound/10291489
